# BRD-K51446586

Organism: Homo sapiens
Source: Harmonizome dataset LINCS L1000 CMAP Chemical Perturbation Consensus Signatures
Set type: small molecule perturbation
Association: gene-small molecule associations by differential expression of gene following small molecule perturbation
Measurement: gene expression by L1000 assay

Increased expression (256):
MYCT1, CDC14A, ICAM4, ACSS3, TEK, PRKCQ, PPP4R2, KCNJ14, EFNB2, GYPA, SCARF1, IL2RG, MTM1, ATG2B, SMIM7, PARM1, AREL1, STK17A, RUNX2, OGT, CBLL1, TAS2R9, ITGA4, STAT1, SLC17A1,
DPP4, ATG4A, GYPE, USP32, KLRB1, EPRS1, GPATCH2L, VCL, LGALS3, VLDLR, ABCB9, PDK1, OLFML2A, SULT1A2, ACAD8, PTP4A2, MFHAS1, PTPN4, HNRNPA3P1, PAIP1, PSIP1, ST6GALNAC5, MYH15, ANKRD11, RRN3,
KRT38, RIC8B, GNRH1, ACE2, DDAH1, INPP4A, PAQR3, YOD1, LARS1, SLC9A7, RYR3, ZMIZ1, EIF2D, BBX, RHD, SPRY4, SAP30L, PPP1R14D, TTC13, CHST7, CHRNA1, CD7, PTPRE, IFI6, ZBTB7A,
PPP2R5E, ARHGEF7, SH3YL1, TOMM70, FGF1, CDH15, ABCG2, JCAD, CUTA, ITGA9, TRAF3IP3, ABHD6, SPAG9, ESR1, ADGRF5, ADAMTS1, FUBP3, DIS3, AGO3, RAPGEF5, JCHAIN, AMMECR1, CNR1, PRKN, COBL,
LPIN1, TXK, PSG9, RHCE, CEP85, IFI44L, CD247, SLC5A1, USP32P2, ARHGAP26, SPTA1, NXPE3, ABCB1, LY9, AGTPBP1, FLCN, SETD3, WWOX, NGFR, S100A6, NIBAN1, PGM3, CSF2RB, ENDOD1, HHLA2,
IL18R1, AIFM1, SLAMF1, RGS9, SMURF2, SEC31A, SLC27A6, SNX29, YTHDF1, GRN, QPCTL, MYH8, PPM1B, TMEM158, NAT8B, TRPC6, SCGB1D2, SYN3, SRGAP3, CYBB, ZKSCAN8, RSRP1, PIGG, CUL3, RNASE3,
PRLR, NMNAT2, KCNAB3, FASTKD5, CCDC47, DRD3, SCARB2, MYL4, HIPK3, TAS2R16, SMG7, LIFR, ZZEF1, MOSPD1, CYSLTR1, LDOC1, ICE1, TMCC2, FZD4, MT4, VCAM1, MBD1, EXOSC1, NPR3, SLC13A1,
GSTA3, ITGAV, CDH1, RBBP5, LCK, PLAT, DNAI4, HGF, HEXB, C9orf78, MMP7, CD3E, PPM1A, ATG16L1, ARHGEF12, EDNRB, ZNF550, CHML, HCRTR1, HSF2, DCAF13, IL33R, SPRY1, PPP3R1, ADD1,
NMBR, MAFK, TOPORS, RUNDC3B, CD47, PDIA6, DGKE, GAPVD1, WDR48, AVIL, MYBPC2, RGSL1, USP6NL, MTMR12, PDPK1, APAF1, SLC7A2, NEU2, MAN2A1, RPS6KC1, MAP4K3, MICALL2, FBLN5, PIP5K1B, IL1RAPL1,
ADAMTS8, ANKHD1, CMKLR2, POLR2B, BTC, SLC47A1, SLC16A2, EPB42, RBBP6, MMRN1, ZFC3H1, FBXW11, ZNF254, CD160, DRD4, CEMIP2, NFASC, CDKN2A, PIKFYVE, BAG5, SLC22A6, PIP4K2A, LMO2, APC, DGCR5,
GNL3L, ECHDC2, PDZD7, SLC25A37, LCP2, ENOX1

Decreased expression (279):
VAPB, JMJD7, KIF5C, CHMP6, GFUS, ASH2L, LSM6, SFMBT1, EIF2B5, COG4, TINF2, CCK, SLC12A5, LIG1, ARF5, CIRBP, ATAT1, SCMH1, POLDIP2, PIGB, RECQL5, POLR2E, NINJ1, ACTR1B, ASCC1,
NIT1, AARSD1, ZBTB48, S100G, CSK, RBM23, DNAJB12, ATP2B2, CLUL1, MACROH2A2, TMEM134, FAAP24, SMARCE1, MAD2L1BP, EFNA3, MDFI, B4GAT1, CHCHD2, PDS5B, DTX2, DLK2, MYO19, PEX2, SNCB, IFNGR2,
PTGES2, NADK, VSNL1, TFF2, PANK2, POLM, CES1, BCL2L2, EXOSC7, PTAFR, PARL, AIP, DCTPP1, C14orf93, CD83, SARS2, KCNE2, NXPH3, GABRA1, MIS18A, SETDB1, MTG1, UMPS, LRCH4, MAPKAPK3,
PSMB5, PITX1, PAK4, TCEAL2, CBFA2T2, TIA1, MYOM1, IKBKG, PAX9, BARX2, NFYC, LRRC61, B4GALT2, SIRPA, EPS8L2, ZNF804A, EXOSC8, ARHGEF10L, MMP14, DGCR11, TMED1, IL10RB, ABR, GNAI2, ZDHHC13,
TRPC4AP, MGAT1, ATP6V0B, GET1, PPP1R17, B4GALT7, FKBP4, HAUS4, GNAO1, MAGEL2, MUC6, CYP2C18, ZNF185, ACP2, OGFR, THOC5, DDX56, IGFLR1, PLCB2, PYCR3, P2RY10, MZT2A, ORMDL2, APOBEC3C, FASTKD4,
ADCY2, AP1G2, TEDC2, ACR, WARS2, RFC2, MSL1, TOX4, SMCO4, PLXNB1, LRFN3, ATP6V1F, UBIAD1, TM4SF5, SLC7A4, CENPN, EDN2, DAXX, HSPB7, RASAL1, NOS1AP, GTF2E1, GSTM1, RNF141, TOP6BL,
AUP1, POLR2H, RANBP3, GPATCH1, CCT6A, PSCA, CCS, MYBL2, SPRR2B, HR, R3HDM2, PCDHGA9, TRIM27, RPS6KA4, CYP4F11, DUS2, PSMD8, TMEM248, LIPE, TGS1, SNX17, MRPS7, PAQR4, WSB2, INA,
ZKSCAN7, MYO5A, PCDHB6, GPRIN2, NSG1, PNLIPRP1, CDK5R1, IGSF3, BAZ1A, CAMK1D, SPTBN2, ESPL1, DPF1, RPS6KB2, F5, ZFAND1, NFU1, CCDC134, ADAMTSL4, ZNF282, CASP4, SLC17A7, KRT36, FUT3, TUBA3D,
SMARCB1, MNMIP1, CDC123, MLH1, PRSS22, POLD2, FGGY, AP4M1, UNC93B1, GPX1, PADI1, HNF1A, RASL12, ADH7, GTF2H4, ASIC2, TMEM127, RHOD, KYAT3, IFT52, GEMIN2, DKK3, HOXD11, RBM3, STOML1,
GJB5, SLC9A8, VAX2, CBX6, MYRF, SEMA4G, PRKAG1, ATPAF2, ZNF33B, NUDT3, RGCC, PPP1CA, PCDHA3, DSG2, MYBPC3, MUC5AC, GMIP, PMVK, CGREF1, LILRA3, HNMT, GNL3, MSC, RRP7A, ZNF821,
RRM1, SGK2, CNTRL, PDXK, APH1B, NETO2, SENP3, PIGO, ABCA6, FXYD3, TAGLN3, EXOSC4, SEC23A, NAXD, CTLA4, FUT6, CPN1, LYPD3, LARP7, SV2B, COQ3, HEMK1, GPR35, VIPR2, ASPH,
TCL1A, TGM1, SLC6A11, POP1
